Organism: Homo sapiens
Source: Harmonizome dataset LINCS L1000 CMAP Signatures of Differentially Expressed Genes for Small Molecules
Set type: small molecule perturbation
Association: gene-small molecule associations by differential expression of gene following small molecule perturbation
Measurement: gene expression by L1000 assay

Increased expression (56):
- HPGD (15-hydroxyprostaglandin dehydrogenase)
- HMOX1 (heme oxygenase 1)
- FCGR2B (Fc gamma receptor IIb)
- SFTPA2 (surfactant protein A2)
- SCGB1A1 (secretoglobin family 1A member 1)
- CST3 (cystatin C)
- PPARG (peroxisome proliferator activated receptor gamma)
- FABP4 (fatty acid binding protein 4)
- CAV1 (caveolin 1)
- ENPP2 (ectonucleotide pyrophosphatase/phosphodiesterase 2)
- IGFBP5 (insulin like growth factor binding protein 5)
- JUN (Jun proto-oncogene, AP-1 transcription factor subunit)
- PMAIP1 (phorbol-12-myristate-13-acetate-induced protein 1)
- CTSH (cathepsin H)
- CAPN2 (calpain 2)
- CRABP1 (cellular retinoic acid binding protein 1)
- MAOA (monoamine oxidase A)
- LPL (lipoprotein lipase)
- ADIRF (adipogenesis regulatory factor)
- HSPA1A (heat shock protein family A (Hsp70) member 1A)
- GULP1 (GULP PTB domain containing engulfment adaptor 1)
- PDGFC (platelet derived growth factor C)
- GPR183 (G protein-coupled receptor 183)
- MT1M (metallothionein 1M)
- SFTPB (surfactant protein B)
- HSPA6 (heat shock protein family A (Hsp70) member 6)
- NR4A1 (nuclear receptor subfamily 4 group A member 1)
- AIM2 (absent in melanoma 2)
- SDC4 (syndecan 4)
- LAMP3 (lysosome associated membrane protein 3)
- TENT5A (terminal nucleotidyltransferase 5A)
- HSPH1 (heat shock protein family H (Hsp110) member 1)
- CPM (carboxypeptidase M)
- THBD (thrombomodulin)
- AKR1C1 (aldo-keto reductase family 1 member C1)
- BAG3 (BAG cochaperone 3)
- ME1 (malic enzyme 1)
- MT1E (metallothionein 1E)
- SST (somatostatin)
- 1060P11.3
- EGR1 (early growth response 1)
- MATN2 (matrilin 2)
- COLEC12 (collectin subfamily member 12)
- NT5E (5'-nucleotidase ecto)
- ATP1A2 (ATPase Na+/K+ transporting subunit alpha 2)
- EGLN3 (egl-9 family hypoxia inducible factor 3)
- C1orf116 (chromosome 1 open reading frame 116)
- ATF3 (activating transcription factor 3)
- SFTPC (surfactant protein C)
- CD93 (CD93 molecule)
- CYP4B1 (cytochrome P450 family 4 subfamily B member 1)
- LGALS3 (galectin 3)
- RPS6KA2 (ribosomal protein S6 kinase A2)
- MARCO (macrophage receptor with collagenous structure)
- AQP1 (aquaporin 1 (Colton blood group))
- ANPEP (alanyl aminopeptidase, membrane)

Decreased expression (26):
PDE4B, PCCB, MAN1A1, GOLGA8B, KDM5D, SCGB2A2, SLC12A2, DDX3Y, TTC3, NRN1, IFITM1, SEMA4D, CALD1, F2R, TNFAIP3, GOLGA8H, PTGIS, RARRES1, AUTS2, GAS1, LIPG, PROM1, PIP, NUP210, GOLGA8A,
KIF14

Gene set: BRD-K91349888_arg-a1-22 BRD-K91349888_HEPG2_6.0_h_10.0_um
